Experiment: NFE2L2 KO MOUSE GSE18344 CREEDSID GENE 966 UP
Species: Mus musculus (genes given as human orthologs)
Database: ChEA3 benchmark signatures
Content: genes that go up after a single transcription factor is knocked out, knocked down or overexpressed (GEO study)

Genes (194):
ACKR3 ACOD1 ACOXL ACTC1 ACTN2 ADAMTS1 ADAMTS15 ADAMTS9 ADGRG3 AGR2 AHRR AIF1 ALAS2 ALPL APOL6 AQP3 BATF2 BCL2L15 BDKRB1 BEX4 BPIFA1 BST2 CALHM5 CALHM6 CASQ2
CCDC122 CCDC57 CCL7 CCL8 CCN5 CD69 CDHR1 CFI CHRNA7 CIITA CKMT2 CLEC1B CMYA5 COL5A1 COLGALT2 CORIN COX6A2 COX8BP CPT1B CSRNP1 CSRP3 CTLA4 CTSE CTSK CXCL10
CXCL9 DAPL1 DCSTAMP DHRS7C DLL1 DMBT1 EDA2R EGR1 EPPK1 EREG EXD1 FAM199X FN1 FOS FREM1 GBP2 GBP3 GBP6 GBP7 GCHFR GDF10 GFPT2 GOLM2 GPR18 GPR35
GPRC5B GRP GVINP1 GZMK HAMP HOMER1 HOXA7 HSPA1A HSPA1B IDO1 IFI44 IFIH1 IFIT1 IFIT2 IL18BP IRAG1 IRF7 IRGM ISG15 ITGA6 ITGBL1 ITLN1 KCNE4 KCNH1 KCNJ8
KDELR3 KLHL42 KLRK1 KRT15 KRT5 LAMA1 LMOD2 LTF LUM LY6D ME3 MEFV MEOX1 MLIP MMP13 MMP3 MN1 MTCL2 MUC16 MX1 MX2 MYBPC3 MYBPHL MYH6 MYL7
MYO1H MYOM2 MYOZ2 NEFH NKX2-2 NLRC5 NNMT NPPA NRN1 NTF3 OAS2 OAS3 OASL OVGP1 PAPPA2 PER1 PGAM2 PIGT PLAC8 PLN PMAIP1 PMVK POP4 POPDC2 PRG4
PRMT8 PRSS22 PSMB9 PTX3 RBM20 RBM45 RGS13 RHOJ RPL7L1 RSAD2 RTN4RL2 RYR2 SAMSN1 SCARA3 SDC4 SFRP1 SLAMF8 SLC13A2 SLC7A10 SMPX SNED1 SRC SRL STAT1 STBD1
TCAP TIMMDC1 TMEM182 TMEM71 TNFSF9 TNNC1 TNNI3 TNNT2 TRIM5 TRMT61B TUBB1 UBD UBE2L6 UPK1B UPP1 USP18 VSIG4 ZBP1 ZC3HAV1L
